Organism: Homo sapiens
Source: Enrichr library LINCS L1000 Chem Pert
Set type: genes differentially expressed after treatment with a drug or compound
Resource: https://clue.io/

Up-regulated or higher (19):
- ABHD2 (abhydrolase domain containing 2, acylglycerol lipase)
- AHNAK (AHNAK nucleoprotein)
- ALMS1 (ALMS1 centrosome and basal body associated protein)
- ANAPC5 (anaphase promoting complex subunit 5)
- ANKRD12 (ankyrin repeat domain 12)
- ASB4 (ankyrin repeat and SOCS box containing 4)
- ASXL2 (ASXL transcriptional regulator 2)
- BAHCC1 (BAH domain and coiled-coil containing 1)
- BBS4 (Bardet-Biedl syndrome 4)
- CASKIN2 (CASK interacting protein 2)
- CCHCR1 (coiled-coil alpha-helical rod protein 1)
- CCR1 (C-C motif chemokine receptor 1)
- CD33 (CD33 molecule)
- CD81 (CD81 molecule)
- DNASE1L1 (deoxyribonuclease 1 like 1)
- INTS3 (integrator complex subunit 3)
- ITGA8 (integrin subunit alpha 8)
- NMT1 (N-myristoyltransferase 1)
- NUDT21 (nudix hydrolase 21)

Down-regulated or lower (20):
ABCD3, ANKRD2, ATP8B4, C6orf62, CASP6, CHD7, DCAF11, FAM120A, FMO2, GRM5, KHSRP, KLHL9, SMYD3, SPICE1, TANC2, TEAD3, ZSCAN2, ZWILCH, ZXDB, ZXDC

Set: CPC005 PC3 6H-mbcq-10.0
